Gene set: CPC006 VCAP 6H-(e)-capsaicin-160.0
Species: Homo sapiens
Database: Enrichr library LINCS L1000 Chem Pert
Set type: genes differentially expressed after treatment with a drug or compound
Resource: https://clue.io/

Up-regulated or higher (37):
AKT1, ALDH3A2, CCR1, CDKN2D, CFAP68, CUL4B, DDX6, DMP1, DPF2, FOLR1, GART, IRS4, LRP10, MAP2K2, MEIS3P1, MRPL19, MTMR7, NBR1, NCR3, PNLIPRP2, PWP1, RIGI, SMNDC1, SYNRG, TRPM3,
URI1, ZKSCAN5, ZNF821, ZNF83, ZNF862, ZNF91, ZP2, ZPBP, ZSCAN12, ZSCAN16, ZYX, ZZEF1

Down-regulated or lower (66):
GMDS, ADCY9, CXCL11, HLA-DRA, DSG2, EN1, DBH, CCL8, OPLAH, DNAH9, TGM1, CLPX, MOG, NAXD, BATF, ITGA2B, LHCGR, BAG3, ABL1, IQGAP1, ASB4, P2RY13, MTERF3, IFNA2, TMEM230,
OXCT1, GPATCH3, OR10J1, BAIAP2, NENF, APEH, AK2, CHRDL1, CIAPIN1, CLCN7, APRT, ATP6V1F, ARHGAP33, BTD, KIR3DL1, ENPP1, CLN5, CD58, CACYBP, BNIP3, NOTCH1, ADAMTS7, CEP97, CAMK2B, CA12,
MYO1F, AZI2, HROB, CBFA2T2, DDX5, CD63, ARHGAP28, APMAP, HUS1, HADHA, RPN1, CDC16, CDC14B, LOXL1, ARHGAP35, BIN3
